# Prestwick-664-6033

Organism: Homo sapiens
Source: Harmonizome dataset CMAP Signatures of Differentially Expressed Genes for Small Molecules
Set type: small molecule perturbation
Association: gene-small molecule associations by differential expression of gene following small molecule perturbation
Measurement: gene expression by microarray

Increased expression (99):
- MLNR (motilin receptor)
- CTSE (cathepsin E)
- CNTNAP2 (contactin associated protein 2)
- BCAM (basal cell adhesion molecule (Lutheran blood group))
- DMPK (DM1 protein kinase)
- FCAR (Fc alpha receptor)
- CELP (carboxyl ester lipase pseudogene)
- SNTA1 (syntrophin alpha 1)
- KDM5B (lysine demethylase 5B)
- RASA3 (RAS p21 protein activator 3)
- DOK4 (docking protein 4)
- CNN1 (calponin 1)
- RGS4 (regulator of G protein signaling 4)
- IL1RN (interleukin 1 receptor antagonist)
- COL6A1 (collagen type VI alpha 1 chain)
- PCDH1 (protocadherin 1)
- NRG2 (neuregulin 2)
- BIN1 (bridging integrator 1)
- LILRB3 (leukocyte immunoglobulin like receptor B3)
- ECEL1 (endothelin converting enzyme like 1)
- CEND1 (cell cycle exit and neuronal differentiation 1)
- CACNG1 (calcium voltage-gated channel auxiliary subunit gamma 1)
- CCPG1 (cell cycle progression 1)
- MYL3 (myosin light chain 3)
- APLP1 (amyloid beta precursor like protein 1)
- CSN3 (casein kappa)
- SLC16A3 (solute carrier family 16 member 3)
- PCM1 (pericentriolar material 1)
- GAL (galanin and GMAP prepropeptide)
- MKRN3 (makorin ring finger protein 3)
- SPHK2 (sphingosine kinase 2)
- GPD1 (glycerol-3-phosphate dehydrogenase 1)
- PMFBP1 (polyamine modulated factor 1 binding protein 1)
- SERPINB5 (serpin family B member 5)
- DMBT1 (deleted in malignant brain tumors 1)
- SLC1A2 (solute carrier family 1 member 2)
- BFSP2 (beaded filament structural protein 2)
- H3C11 (H3 clustered histone 11)
- ZNF589 (zinc finger protein 589)
- ZNF112 (zinc finger protein 112)
- ECE1 (endothelin converting enzyme 1)
- EIF4EBP2 (eukaryotic translation initiation factor 4E binding protein 2)
- GJB1 (gap junction protein beta 1)
- F12 (coagulation factor XII)
- C2orf72 (chromosome 2 open reading frame 72)
- QTMAN (queuosine-tRNA mannosyltransferase)
- HPCAL4 (hippocalcin like 4)
- MYL10 (myosin light chain 10)
- TBX2 (T-box transcription factor 2)
- HNRNPDL (heterogeneous nuclear ribonucleoprotein D like)
- CFAP45 (cilia and flagella associated protein 45)
- THPO (thrombopoietin)
- SAMD9 (sterile alpha motif domain containing 9)
- IFNB1 (interferon beta 1)
- S100A8 (S100 calcium binding protein A8)
- RASSF9 (Ras association domain family member 9)
- SLC4A4 (solute carrier family 4 member 4)
- TGM1 (transglutaminase 1)
- S100A9 (S100 calcium binding protein A9)
- CD48 (CD48 molecule)
- FAM30A (family with sequence similarity 30 member A)
- MED16 (mediator complex subunit 16)
- KCNK10 (potassium two pore domain channel subfamily K member 10)
- RGS12 (regulator of G protein signaling 12)
- MFAP5 (microfibril associated protein 5)
- KLHL20 (kelch like family member 20)
- GPR85 (G protein-coupled receptor 85)
- KIR2DL1 (killer cell immunoglobulin like receptor, two Ig domains and long cytoplasmic tail 1)
- SNCA (synuclein alpha)
- CDK14 (cyclin dependent kinase 14)
- PYY2 (peptide YY 2 (pseudogene))
- RFPL3 (ret finger protein like 3)
- SLC22A7 (solute carrier family 22 member 7)
- KIR2DS1 (killer cell immunoglobulin like receptor, two Ig domains and short cytoplasmic tail 1)
- PQBP1 (polyglutamine binding protein 1)
- TRIM22 (tripartite motif containing 22)
- MRPS12 (mitochondrial ribosomal protein S12)
- RUSC2 (RUN and SH3 domain containing 2)
- TRD (T cell receptor delta locus)
- TAOK2 (TAO kinase 2)
- RGS14 (regulator of G protein signaling 14)
- SP100 (SP100 nuclear body protein)
- FMO5 (flavin containing dimethylaniline monoxygenase 5)
- CHST2 (carbohydrate sulfotransferase 2)
- PLA2G4C (phospholipase A2 group IVC)
- LAT2 (linker for activation of T cells family member 2)
- MTCL2 (microtubule crosslinking factor 2)
- NR2F1 (nuclear receptor subfamily 2 group F member 1)
- PRSS3 (serine protease 3)
- BICDL1 (BICD family like cargo adaptor 1)
- SLC52A1 (solute carrier family 52 member 1)
- PNMA8A (PNMA family member 8A)
- SNHG14 (small nucleolar RNA host gene 14)
- VIPR2 (vasoactive intestinal peptide receptor 2)
- EDA (ectodysplasin A)
- PVR (PVR cell adhesion molecule)
- FGF22 (fibroblast growth factor 22)
- RAP2B (RAP2B, member of RAS oncogene family)
- EPHB2 (EPH receptor B2)

Decreased expression (100):
AKR1B1, ANP32A-IT1, AOC2, APBB3, ASAP3, ATG10, AUTS2, BMP4, C1orf159, C5AR2, CACNA1H, CAPG, CCDC85C, CD8A, CDH10, CHRNB2, CLDN17, CLIP4, COPZ2, CPB1, CTSF, CUZD1, CYP2B7P, DNM3, DRC9,
EHMT1, EN2, EPHX2, EXD3, F3, FAM110B, FAM131A, FAM53B, FBXW4P1, FGL1, GDAP2, GEMIN8, GNL1, GPX2, GSTA4, H2AC14, HDAC5, HOXC5, IL22, INPP1, INPP5J, IQSEC2, IRF2BP1, LMX1B, MACF1,
MINDY3, MMP3, MORN1, MUC3A, NDE1, NDOR1, NPIPB3, OLFML2A, ONECUT2, PACS1, PADI1, PDGFRL, PER3, PGPEP1, PLA2G3, PMCH, POM121, PRRG4, QSER1, RASSF2, RGS2, RNF122, RNF208, S100A2, SALL2,
SLC12A6, SLC12A9, SLC17A5, SLC25A23, SLC3A1, SP1, STARD13, STRA6, SYT17, TBC1D17, TMEM242, TMEM53, TOM1, TSPYL2, VASH2, ZNF211, ZNF212, ZNF219, ZNF282, ZNF362, ZNF428, ZNF532, ZNF573, ZNF580, ZNF862
